Gene set: GSE162276_2_v_3_pparg_mouse
Species: Mus musculus (genes given as human orthologs)
Database: Harmonizome dataset RummaGEO Gene Perturbation Signatures
Description: hf/tzd c control mouse tzd (rosiglitazone maleate) disease non alcoholic steatohepatitis diet high fat id pg liver vs hf/tzd ko hepatocyte specfic ppargamma hepatocytes nash tzd (rosiglitazone maleate) disease non alcoholic steatohepatitis diet high fat id pg liver (RummaGEO, )
Study: GSE162276
Link: https://rummageo.com/term-search?q=GSE162276
Set type: gene perturbation
Association: gene-gene perturbation associations by differential expression of genes across RNA-seq samples from NCBI GEO
Measurement: gene expression by RNA-seq

Decreased expression (941):
ATG12 ABI3 RARRES2 HADHB EEIG2 CMIP ARSB PRKD1 LHFPL2 SRL GLRX5 DLST HMGB3 SACK1B ABCC3 TPM2 WDR1 ABCG2 FZD6 SPTLC2 NMT2 MTHFD1L LDB3 DNAJB13 CTSO
PDZRN3 PITRM1 ZMIZ2 SLC45A4 STEAP3 AREG ECI1 SLC25A20 MAPRE3 PLAUR DNAAF9 PRKCD AOX1 ARHGDIA NCALD LRFN3 NR4A2 LAMC1 RNF24 SLC36A4 TECPR2 CCR2 THUMPD3 DCUN1D3 GPRC5B
SEMA5B DUSP22 CYP21A2 TUBA1A PLA2G12A NLN DUSP15 H6PD CHPT1 CHKB CRIM1 SACK1A COLGALT1 COLEC12 PLEKHA1 TMEM134 RCE1 RAB43 OLIG2 AJUBA CGREF1 MGST1 ATP9A PPP1R16B POLG
CLYBL AMN KDM2B ABCC4 OLIG1 RGS2 NUAK1 PPP2R5C PABPC4 KIAA0930 SLC15A3 TBC1D20 LEPROT ZDHHC17 LRRC20 SMIM14 RRAGA CERS6 GBGT1 TDRP ARSA SLC16A13 ELANE TMCC3 NFS1
DIS3 IDH2 DDX39A CDC45 LAMP1 CYB5A CHCHD10 KLHL5 SYNE3 CELF2 IDUA TPM3 PTCHD1 MSR1 GPAT3 ABHD2 ICMT MCM2 ERMP1 YWHAZ AMOTL2 ADAMTS15 VLDLR HESX1 SKA3
ARL5C ACAD10 ULBP1 MYH7B CD72 CFAP144 ACADS ACO2 SCIMP MANBA GPX8 ARHGAP18 MAB21L4 PDE4D PGS1 TLR9 STAT5A RND3 BMP8B SMPDL3A SPC25 SERINC2 OLFM1 NCEH1 TIMP1
RP2 SH3GLB1 SLC16A7 DDAH1 ARPC3 NUCB1 SUCLG1 ANKRD40 TMEM64 PRDX3 FHDC1 TRMT61A IMMT STAT6 MAP1LC3A SLC27A4 PHF13 DDHD2 PRTN3 ARMC9 PNPLA2 ZNF22 MYO9A MPG CTSE
IMP4 HSD17B11 BRINP2 CD274 SAMHD1 NOL3 TBXAS1 BARX2 ACTR3 WARS1 CIDEC FBXW4 ACOT13 PTK2 MTMR6 TBC1D25 UCK1 ACSL1 DYNLRB1 DUOX2 ILK TNFRSF12A VPS26A PDZD8 SMAD9
CC2D1B PTK2B IQSEC1 CAPNS1 SLC2A6 FITM1 PTPN11 KCTD17 FLOT2 TTC19 GATB AP3S1 ENC1 AGFG1 ACSM3 TSPYL1 GNAI1 UBTD1 GATAD2A HSD17B10 UBP1 GATM GADD45B PLA2G6 STOM
ALPL MICU2 MAP7D1 CAMK2D CAVIN2 PCTP ACER3 PEX19 TMED3 MDH2 BCKDHB RANGAP1 RALA NPTN IL2RG MPP7 TLCD4 CLGN FEV CHRNA2 FAM124A RAPGEF1 KNSTRN ENTPD5 CHCHD6
PRKAA1 CTPS1 CD36 HK2 C9orf152 CLIC4 TSPAN7 TMC8 PIK3AP1 ADPRS ATP6V0E1 PMPCA ROBO4 NTRK1 IGF2BP1 HMGCL ADCK5 PHOSPHO1 TPD52 UCP3 SDCBP2 FITM2 TLN2 NOD2 RHOA
PRKCE MKLN1 KCNU1 TCOF1 SRSF6 PLK2 SERPINH1 PIDD1 RNF145 CD55 UNC45A NPR1 COL3A1 ANXA2 STK10 TICRR IL1A OLR1 INAFM2 ZSWIM7 TSR2 INPPL1 REEP4 SCNN1G APLP2
FLII SLC10A3 DYNC1LI2 NHSL2 THADA TSPO MAST2 PGAP6 ITM2B DENND5A SRM SLC25A10 RETN PHLDB1 MNMIP1 ELMO1 BTBD9 BCL2L13 PLD4 CD2AP LDLRAD4 COL12A1 NACC1 EFCAB9 SYTL4
BTBD3 PLEKHB2 TMEM200C APBB1IP HADH DISP1 RBPMS PEX11A LGALS3 ALS2CL HSD17B4 CLN6 RASGRP1 NUTF2 CYSLTR2 STX2 PKN1 MCM5 UNC93B1 CIDEA ATXN10 SMOX TMEM106A ERBIN DHRS13
PBX4 MDFIC ACOX1 ADCY6 WRNIP1 ADHFE1 TLNRD1 NLK RFC2 ERCC6L SSH2 IPO5 TAPT1 RUSC1 RASGRP3 GMFB STMN1 CROT PLIN4 RASSF4 PMM1 CFAP54 GALK1 CMTM4 FKBP1A
LAPTM4B ARHGAP23 FAM43A PREX1 RAE1 PILRA PIGP CCNB2 RHOF GOLM2 ZNF770 DCST2 COL5A2 CASKIN2 IFNAR2 FMNL1 TMED5 FYN PTPA MMGT1 CDK18 SPG7 TBC1D16 HSDL2 SULF2
PDHA1 MOGAT1 GNG12 PROCA1 SLC11A1 TJP2 TSKU F13A1 CR2 GPR35 DDX41 MCRS1 LMO2 GNAS FA2H NANS HMGB2 ACTN1 GPX7 XRCC3 HK3 RUFY4 RCBTB2 C6orf120 SRGAP2
FRMD8 RBMS1 SLC2A1 EEPD1 CAP1 MAEA PALS2 SYAP1 ANKS1A AGPAT1 NECTIN4 DBN1 PLA2G4A PAQR7 GPCPD1 UAP1L1 SLC25A5 NUDT18 HR KBTBD11 SH3TC1 COX15 TALDO1 MGST3 MIEF2
MYD88 WWTR1 MLKL FEZ2 EHD4 ATP9B MPP1 DEPP1 CRAT ABHD6 IL10RA TBKBP1 NEDD4 GPR39 SERPINA7 BRMS1L LIMK1 MAPKAPK2 FOXS1 PRSS16 CMPK1 AGAP1 CCT2 PPA2 SLX4
RTF2 PLCL2 TRAPPC9 DERL3 PRKCI PLEK MAN2A2 NUF2 NRP1 SLC17A5 SEPTIN9 VEGFC PLXNC1 ZNF703 MMD ADGRV1 PLAC8 FRRS1 LAT2 NCKIPSD SORBS1 PICALM TRPM4 GPD2 SOWAHC
HMGCS2 TSPAN14 GRK6 CCDC146 IBTK PXN HEATR5A SCAMP2 PLAU CIITA ADIG CHMP4B RASSF3 TESK1 ENDOD1 CALM1 VPS41 THEMIS2 DDB2 R3HDM4 NOL6 C6orf62 TRUB2 EMC8 FABP3
CLPB GPX4 TTK OSBPL3 DPP8 UNC119 P2RY1 ZFAND2A LPL CHDH BIN2 RAP1B SECISBP2L TRIP13 MYO5B TGM2 RNF125 LMCD1 SLC25A47 TMEM120A AKIRIN1 CILK1 CAPZA2 DLC1 WDR73
GRINA SUCLG2 DUSP3 HCK NEO1 CDC16 NUDT4 DUOXA1 PDK4 PC MAPK7 CAMKK2 BCL10 TGFBR2 LRRC39 FARP1 PIP4K2C ICAM1 CENPI EVI2A SRD5A3 MLST8 UHRF1 ACSF3 P2RY14
TSFM KCNK3 MS4A8 PACS2 CORO1B SLC6A16 RCAN1 TNFAIP2 PLVAP MAB21L2 ECI2 CASP8 EEF1G PROS1 ACKR1 NECTIN2 SRGN CASZ1 ELF4 PSD4 NRAS TMEM109 SLC9A6 ADGRG2 POLE2
PMAIP1 CLSTN3 SLC12A4 CD180 GCNT1 RIPPLY3 JPT1 USP12 NADK GNGT2 GALNT1 UVRAG SGMS1 E2F4 GPAT4 ISYNA1 SLC23A2 RSPH1 PARVA PDE5A TRIM59 CAPN1 SBNO2 ANKRD2 TPBG
B3GNT3 SPATA17 ACYP2 TIFAB CD53 CDC42SE2 RAB12 MFN2 RCN1 PITPNM1 SLC13A4 SYT12 SUSD1 ZNF423 TLR5 TREH TCAF2 LRP10 NSF SDCBP RBMS2 PEX3 FOSL2 LCP1 RPS27A
NLRP12 STK40 AIFM2 LY86 PKNOX2 FRMD6 VOPP1 BTG2 RAB5C ASB3 ARPC2 HYCC1 AREL1 ANXA5 RAB3D SLC35A4 CCND3 TBL3 TRAK2 CRYBA4 KIAA1191 PKP2 LMNA TBC1D10B SLC29A3
HSD17B12 ANXA4 MLEC TNIP1 ATF3 BKGD SEMA4B KRCC1 EEIG1 DNASE1 RIPK3 GRK2 NPEPL1 ZNF385A FCGRT MS4A2 TUBB2A NID1 CDIPT CCNB1 YWHAH ATP8B4 TNFAIP8 RHBDF1 SLC48A1
SAR1A TEAD1 FAM107B D2HGDH DCLK2 ABHD4 PARP3 MFAP3L TMEM214 SH2B2 RAD51D SH3BGRL2 GALNT2 METRNL STRADB DRAM1 CES4A VNN1 CPEB1 REEP6 CCL2 CD81 OTOP1 PFKFB3 THEMIS
PSAP SLC25A37 PLEKHO2 KIT PIGQ VEGFB ZNF217 FSD2 GIT1 KIAA0040 ACADM ELOVL7 RAD1 S100A11 CPNE2 CDCA2 CTBP1 HIP1R IARS2 CPT1B CDK1 C1orf54 ARL4A TAL1 ANXA7
DUOX1 PTPN1 CDC42 IKZF2 PCP4L1 IDH3G BLVRB GPATCH2L SFXN1 HSPB1 DECR2 MKI67 SLC6A9 PABPC1 FABP4 PALMD CD6 UBD CMAS PLOD1 PEDS1 CISD3 PPP2R2D EIF4G3 AKR1B1
PDILT CRISPLD1 PSMD8 RAB35 TXNIP SLC22A5 UBQLN2 MVP PRXL2A LETM1 MAFK NMRK2 NAGK WDHD1 TMT1B JAK3 MCRIP2 SLC24A3 CD40 CPNE1 RTN4 HPRT1 MYBL1 FAM89A NAP1L1
CFD YWHAQ RHBDL1 TBC1D8 PTPRC PWWP2B PRUNE1 SPARC TLCD5 NFKB2 KHDRBS3 TMOD3 DIO1 CARD11 MSRA GTF2B BBIP1 CUX1 STT3B BTC GPX1 GAS2L1 ZFP57 FAM111A ABCG1
GPRASP3 MRPS18B SPG21 SMARCD1 RBCK1 MYO1C DLEC1 RAB34 ACAA1 SLC16A6 CDKN3 LPAR6 TLR2 PGF TUBA1B MCPH1 PCSK6 SEPTIN2 CRELD1 PIEZO1 H1-2 SERPINE1 MARCHF8 LEPR SLC18B1
IL27RA GAL3ST1 TOP2A ZC3H7A GATC ITGA2 FLVCR2 CYCS SIKE1 LMTK1 EHHADH RRAS2 TNC TRIB3 STXBP2 EOGT G6PC1 LY6D ZNF704 IVL MICU1 ACOT9 HACD2 MROH1 TMEM98
NPNT ACTB ERH ADAP1 CIP2A OPHN1 SLC16A5 RAD51B MRPL45 CLIP2 LGALS3BP SAMD4B YWHAB ABI1 MILR1 CLCN7 ACSF2 GLOD5 IER3 RNPEP AGPAT2 BCKDK MEGF9 ABCA5 APOBEC1
PTPRA PTGS1 FLOT1 TDRD7 PPP2CA HYAL2 TMEM79 ARHGEF7 SLC52A2 EBPL MME TTC3 PPP2R1B RPS6KA1 SLC12A7 MYO1D ATP6V0A2 FGR MPRIP TMEM139 DAB2IP EPSTI1 TFDP1 TEN1 CA2
KLHDC7A LGALS1 PDP1 GDE1 TGFBRAP1 CSGALNACT1 CTSC ISCU SLC5A6 PISD PRMT2IP DHRS7B CASTOR2 AQP1 RASA2 GNB1
